# Expression In Striatum From 10 Wk HdhQ111 HD Mice GSE19780

Organism: Mus musculus
Source: Enrichr library HDSigDB Mouse 2021
Set type: gene signatures collected for Huntington's disease research
Resource: https://www.hdinhd.org/

Genes (469):
Abce1, Abhd5, Abi2, Actn4, Adam10, Adar, Adcyap1r1, Afdn, Ampd2, Ank3, Anks1b, Ap2b1, Ap5m1, Apc, Arf1, Arf3, Arf5, Arglu1, Arhgef15, Arhgef2, Arid1a, Arpp21, Asb1, Atf4, Atg2b,
Atm, Atox1, Atp6v0a1, Atp8a1, Atraid, Atxn2, Atxn7l3b, B3galt1, B3gat1, Banf1, Baz1b, Bbx, Bcl11a, Bcl2l1, Bmpr2, Borcs7, Brd1, Btbd8, C1qb, Cacnb1, Cacng2, Cadm1, Cadm2, Calb1, Caln1,
Calr, Camk1d, Camk2a, Camkk2, Camsap1, Capza2, Casp2, Castor2, Cbx5, Cbx6, Ccar1, Ccdc50, Ccndbp1, Ccnt2, Cdc37l1, Cdh13, Cdhr1, Cdk5r1, Cdk7, Cdkn1b, Cds2, Celf1, Celf2, Celf4, Cend1,
Cerk, Cgrrf1, Chd4, Chfr, Chic2, Chst11, Cited2, Cldn5, Cndp2, Cnot6l, Cntn1, Cntnap2, Coa3, Cops6, Cops9, Coro2b, Cox15, Cox5b, Cpne3, Cpsf6, Cpsf7, Cramp1, Ctnnbip1, Cyth1, Dcaf12,
Dclk1, Dctn5, Dcx, Ddah1, Ddx46, Deaf1, Degs1l, Dhx36, Dip2a, Dkc1, Dlat, Dlg2, Dlg4, Dmac1, Dnajb6, Dnajc19, Dnajc21, Dnajc27, Dnajc5, Dnm3, Dock7, Dscaml1, Dusp8, Dync2h1, Dynlt3,
Dzip1, Ebf1, Efr3a, Eif4g1, Eif4g3, Elovl4, Emsy, Epb41l2, Exosc4, Fads2, Fam168a, Fam20b, Fbxo9, Flrt2, Foxp1, Fst, Fundc2, Fus, Fut9, G6pc3, Gabra4, Galnt2, Gapvd1, Gatad2b, Gbf1,
Gda, Gdpd1, Gfra4, Gigyf1, Gmps, Gna13, Gng13, Gpd1, Gpx6, Gria1, Gria2, Gria3, Grm5, Gsk3b, Gsr, Gtpbp2, Hdgf, Hdhd2, Herpud1, Herpud2, Hgsnat, Hipk2, Hmgb1, Hnrnpa1, Hnrnpab,
Hnrnpu, Hnrnpul1, Hpca, Hs2st1, Hsbp1, Ifnar1, Ift20, Ino80c, Ist1, Itga6, Itm2a, Jakmip2, Jkamp, Kalrn, Kantr, Kat2a, Kcnab2, Kcnc3, Kcnip1, Kcnq1ot1, Kcnq2, Kctd20, Kctd9, Kdm6b, Kif1a,
Kif5a, Kif5c, Kirrel3, Klf13, Klf6, Klf9, Larp4, Ldah, Lin7b, Lmbr1, Lmbrd1, Lrp1, Lrrc4c, Luc7l2, Malat1, Maoa, Map2, Map3k7, Map4k5, Mapk8ip3, Mapre2, Mapt, Marcks, Marf1, Mblac2,
Mbtd1, Mccc1, Mcoln1, Med13l, Med20, Mef2a, Meg3, Mgat4b, Mgp, Mia3, Miga1, Mindy2, Mrpl20, Mrpl41, Mrpl54, Mrpl58, Mrtfb, Mtmr4, Mycbp2, Myh9, Myo10, Myt1l, Napb, Nav1, Nav3,
Ndfip1, Ndfip2, Ndufa10, Ndufa6, Nedd4l, Nfib, Nova1, Npepps, Nr2c2, Nrip1, Nrxn2, Nrxn3, Nsd2, Nsf, Ntm, Ntrk2, Nucks1, Nudt19, Nufip2, Ogfrl1, Ogt, Os9, Pabpn1, Pacsin1, Pafah1b1,
Pank1, Pbx1, Pbxip1, Pcdhb3, Pcsk2, Pde7a, Pdha1, Pdpk1, Per3, Pex11a, Pex6, Pfdn1, Phactr1, Phf20, Phf20l1, Phf21a, Phf8, Pi4k2a, Pigc, Pik3ca, Pip4k2a, Pitpnc1, Pkp4, Plcb1, Plekha3,
Plekhj1, Plpp3, Plxdc1, Pmepa1, Pnp, Polb, Ppargc1b, Ppp2r3a, Ppp6r3, Praf2, Prkd3, Prom1, Prpf18, Prpf4b, Prr18, Prrc2c, Pten, Ptges2, Ptprt, Pum1, Pura, R3hdm1, Rab14, Rab27b, Rab40c,
Rab6b, Rabac1, Rabgap1, Rac1, Ralgapa1, Rap1b, Rasa2, Rasal2, Rasgef1a, Rdx, Rex1bd, Rgs17, Rgs5, Rnf149, Rnf166, Ro60, Rock1, Rps8, Rusc1, S100b, Sbsn, Scaf11, Scamp5, Scarb1, Scn2a,
Scn8a, Sdc4, Senp7, Septin3, Serbp1, Sertad2, Set, Sf3b3, Sf3b5, Sfswap, Sfxn1, Sh3bp5, Shisal1, Slc12a2, Slc12a5, Slc25a27, Slc37a4, Slc5a3, Slitrk5, Slu7, Smad4, Smarca2, Smg1, Smim10l1, Snapin,
Snhg11, Snrk, Soat1, Sod1, Sorbs1, Sord, Sort1, Sp4, Spen, Spock2, Sppl2a, Sptbn1, Srebf2, Srfbp1, Srp72, Srpk2, Srrm2, Srsf2, Ssbp3, Ssh2, St3gal2, St3gal4, Stox2, Strbp, Stx3,
Susd6, Sv2a, Syn2, Syne1, Syt1, Syt7, Tacc1, Tagap, Tanc2, Tango2, Taok1, Tcaf1, Tcf4, Tef, Tenm2, Thoc2l, Thoc3, Thrap3, Tiparp, Tlcd1, Tmem234, Tmem65, Tmem68, Tmtc2, Tnfaip1,
Tnik, Tom1l2, Trim2, Trim41, Trmt1, Trmt1l, Ttc19, Ttc9c, Ttpal, Tubb2b, Tulp4, Ube2d3, Ubxn2a, Ufc1, Ufm1, Uqcrc2, Usp12, Usp15, Usp7, Vps39, Vwa5b2, Washc4, Wdfy1, Wdfy3, Wdr26,
Wdr33, Wipi1, Wipi2, Yipf1, Yipf4, Ykt6, Yod1, Ywhab, Zbtb14, Zbtb4, Zc3h11a, Zc3h15, Zcchc7, Zdhhc21, Zfand2a, Zfand5, Zfta, Zwint, Zzef1

Study: GSE19780
